Ncrnas expressed differentially, PMC5357816 (Table2)
Homo sapiens, Enrichr library Table Mining of CRISPR Studies

Study: PMC5357816
Set type: hits from tables of published CRISPR screens

Genes (13):
CASC15, CRNDE, EMX2OS, MEG3, MIAT, NEFL, RMST, SCARNA13, SCARNA22, SNHG3, SPPL2B, TERC, TMEM191A
